Expression In Mbnl1/2 KO MEFs Treated With Control siRNA Vs Untreated WT MEFs GSE60487
Homo sapiens, Enrichr library HDSigDB Human 2021

Study: GSE60487
Set type: gene signatures collected for Huntington's disease research
Resource: https://www.hdinhd.org/

Genes (1309):
FGF13, ZDHHC12, FSTL3, ZNF76, MIEN1, ZNF609, ACAN, TSTD3P, MAPK8IP3, TOM1, RAB2B, TSPAN9, NDUFB11, CHD8, PEAK1, SLC3A2, PMEL, OPA1, MAST4, RNF157, TMEM183BP, LRCH3, SEC61A2, VMAC, LYAR,
TMSB10, SERINC2, PSMD3, RSPRY1, REST, FHIP2A, TCF19, ZBTB14, CPZ, CNN3, MUS81, STON1, ADGRG5, RORA, TEKT2, SLC4A7, MTA1, WSB2, ZDHHC20, FOXD3, RGS17, RPS8, LMF1, TMCC2, PARP3,
DPH3, UTY, TMEM160, BMP5, AGPAT1, FGFR1OP2, PNPLA6, ROCK1, TRIM11, MS4A6E, PCSK7, MRPS18B, MAU2, TOMM20, ABL1, BAZ2A, CDK16, VCP, ST3GAL5, ACTN1, GRIP1, WARS1, PHF20L1, FAXC, SMAD6,
RHOQ, UBR7, HIC2, PRDM11, LHPP, OTUD7B, KPTN, ANKS3, TCAF1, IRF2, CCNY, HINT1, ENG, HSPD1, SSR2, PAPPA, SCAF1, SAFB, DNAI7, CYB5R3, RAB7B, FOXP1, CXXC1, BDNF, KCNJ4,
ALDH18A1, PI4K2A, HABP4, CSNK1G1, HADH, ARL2, PKN2, RAB6D, COPB1, E2F3, SLC36A1, RTN3, CBX4, ZC3H12A, TBC1D22B, MRPS26, ZNF780A, PALLD, IRAG1, SARS1, ARMCX4, SPG11, DHRS3, NME2P1, COL4A1,
RGS3, HMGN5, ATP5F1B, OGDH, AEBP1, BRD3, MAK16, NUDT9, TG, CKAP4, RPS7, TGFBR1, CAB39, JAK3, KIF3A, IRGM, ZNF880, DRD4, NKAPL, SEMA5B, SF3B2, HDLBP, AHDC1, AP2A2, SNX18,
SUGT1, IFFO2, TFIP11, CALD1, MOB4, RPL14, VPS72, CCND3, MKLN1, ZC3H6, NISCH, IGSF9, SENP3, IBTK, CERS6, PTPN13, MT-CO1, SEC31A, WASHC2C, CNOT1, CDK15, BRD1, AKAP9, ARL6IP1, POMGNT1,
H3C13, PLCL1, SPRED2, BTG3, KXD1, FLAD1, POU3F3, IGSF5, CREG1, LASP1, ZNF821, COPZ1, CENPX, DISP1, TSR2, HMGB1, CCNYL1, FOXO4, PCK2, TBC1D2, ASXL2, DTNB, PTK2B, MRAS, ATP5MC1,
YPEL3, TEF, UBTD2, SNX10, FAM222B, ZNF787, EIF4EBP1, ALKBH7, PTPN23, NCKAP1, ERF, MAX, KLHDC2, RTL8B, IER3IP1, ESPN, TUBA1A, GRB2, GDAP2, LSM11, COX7A2, TECPR2, LMF2, DMRTC1B, PJA2,
SPI1, ALX4, SMARCC2, SAMD14, RNF19A, BASP1, GAB4, PSMD14, PURB, CAVIN2, LRRCC1, COX7A1, SHC2, NRXN2, PROSER1, MAPK6, KMT2D, WDR45, MAFG, RPL26, ARL4C, RRP9, ARHGAP35, SMAD2, NPAS3,
TBC1D9B, ACP4, IMMP2L, TMEM130, MECOM, SLC29A4, UBXN8, ETV4, GEMIN5, RALY, LOXL2, CSPG4, PRR13, AKT3, USP13, RGS12, RAB3B, MEIS3P2, ADRB1, TTC28, CFL2, ATP5PB, HIPK4, LRRC75A, MAPK12,
TSR3, PTH1R, HECW1, PSMB8, DERPC, CEP104, TMBIM4, NDUFC1, ZNF704, TEC, ETV6, WASHC2A, HINT3, HSPA8, CARHSP1, FAAP20, ZNF267, SFXN3, EXOC4, RBMX2, FGFR1, RAB5C, CSK, HEYL, ZNF484,
NDUFV3, PRMT2, BIN1, LRIG3, SPG21, BAZ1A, MYL2, CACNB4, SAMHD1, MMACHC, ANAPC16, GNAS, RAB7A, LARS2, KDM1A, PPRC1, SYNJ2BP, THSD1, PPP1R11, CLSTN1, RNASEH2C, AEN, GALNT18, BCL10, PABPN1,
GLUD1, VPS35L, CCK, ATP5MJ, RIN3, SYNGR1, UBAP2, MNAT1, SLF1, NIPSNAP2, NCOR2, FAM171A1, LAPTM4B, UBC, MLLT3, GDF6, IVL, ZRANB2, TRAF1, TSKU, ZC3H15, ASL, CCL27, NR1I3, NME1-NME2,
DHX33, CTNNA3, PA2G4, WDR73, TMEM50A, DCTPP1, CEP170, OLA1, MT-ATP8, PIK3CA, CLPTM1, TLR4, LMO4, PPP2R2D, MAFF, AIF1L, TMEM183A, PMP22, ZBTB35, MTMR6, ADGRA1, PPT2, CHMP4BP1, MRPS24, OGFOD1,
CELA1, BUD31, RAPH1, EPOP, ZCCHC10, IMPDH2, LARP4B, ERP27, USP50, CSNK1G2, SHISA4, KLHL13, DYNC1LI2, DNMT3A, TAGAP, USP42, RPL36AL, ADORA1, FUBP1, TMEM151A, ETFB, FAM204A, EIF3E, SLMAP, OGDHL,
C2, ATRAID, MGA, BCAS3, SMARCA4, KLHL1, ANKRD17, FTSJ3, ZFHX3, TMSB15A, RAB6A, DUOXA1, NPC2, RAB11FIP2, TWNK, PLAC8, MCMBP, WDR33, PDAP1, ARHGEF12, NAPA, UQCRB, COASY, GPR108, VPS25,
RANBP1, SRSF10, NAIP, BCAM, SOCS6, ACTR1A, TBCC, MAN2B1, NEO1, ATP5MK, PSMD2, ACOT9, UBTD1, AAMP, RD3, EEA1, RGL3, HYAL1, ACOT2, PCNX4, GABARAPL2, SV2A, CHCHD2P9, ERGIC3, URM1,
ADAMTS5, CCND1, MTCH2, RABAC1, COL4A4, R3HCC1, FADS3, TANK, CTIF, SEC14L1, L3MBTL3, H3C14, TIMP1, SERBP1, NIBAN1, ZNF124, MAN1C1, MRPL54, CCNE2, LACTB, UTRN, VPS26B, AFP, KCTD12, SPA17,
RASAL2, MEIS3, PIP5K1C, EFL1, MPC2, HECW2, UPF2, AMBRA1, METTL26, KLHDC8A, DPP9, GLB1, DUSP11, CDC27, GDF11, FBLIM1, DCTN6, SKAP1, CTNND1, SHLD1, CLPP, PRPF40A, TPM2, YTHDC2, GIPC1,
LRRK2, COX6A1, SORCS1, RCAN2, NCK1, EXOC2, CHCHD3, PAFAH1B2, TCOF1, SNAPC4, RPS27L, ZBTB4, ZNF136, PTPN12, CSTB, RPS6KB1, ACTC1, LEPROTL1, TECR, DNAJC2, SMARCE1, JUP, ERLIN2, MIPOL1, XPNPEP1,
FCN1, TCERG1, SRRD, DYNC1I1, ANXA3, CACNA1A, H2BC6, ANGPT4, VDAC1, AP3S2, DKC1, ITPRIPL2, COPZ2, RNPC3, ARHGDIB, SLC39A9, XYLT2, WDR53, SMPD1, ARHGEF7, SIRT2, LRCH4, PDE1B, FBLN2, BEAN1,
CPEB2, CENPC, KCNMB1, MTRF1L, SLC25A19, UBE2R2, ZNF800, SH3PXD2A, NHSL1, PCDHGB6, CCDC137, MAPRE3, MPI, MAP7D3, TBC1D16, DNAH7, SLC38A12, TRIP6, CBFA2T3, PRKX, UVSSA, DMAC1, GPER1, POLDIP2, TSPAN3,
CLEC16A, SRD5A1, IVNS1ABP, UACA, CPSF3, MEN1, GAB2, EMX2, PRSS12, RFX5, RUSC1, FLNA, NF1, AQP11, MAN2B2, SCN3B, DROSHA, ORMDL2, LIPA, RIOX1, IKZF2, VEGFB, PCBD2, BAD, TEN1,
MRPL45, BCL2L2, DYNC2I1, HSD17B10, ABCF1, CTBP1, PITX1, PCDH1, NDUFB2, DDAH2, MED13L, EIF3J, TPPP3, NFIX, ATF7, CDC37L1, PPP2R2B, PCBP3, H2BC4, TRAPPC9, KLHL17, MLLT10, GRIK5, VPS36, RFC2,
TUBA1B, PIGT, PPP4R3B, COX10, CMTM7, CXCR5, SLC25A45, ZRSR2P1, UPF3B, INKA2, EIF1, GADD45GIP1, RASGEF1A, SULF2, USP8, PTRHD1, BEX2, ARAP3, HSPBP1, SATB1, ADAM17, MEPCE, SRP19, PLIN3, RAB3IP,
DMRTC1, BDH2, H2BC10, CDC34, PEBP1, ASB5, B3GLCT, SMARCC1, TNRC6B, SRRM2, ZMIZ1, NFKB2, PRKY, USP20, MTMR1, SP1, KALRN, STX17, DUSP7, TMEM41A, MMP9, ERBB2, ECSIT, DHX29, TARS2,
KANSL1, CYP4V2, DNMT3B, ATE1, CALM2, SCYL1, MTRES1, NUP54, ZNF597, SVIL, H2BC5, PRKCSH, TM4SF1, CCNYL2, HACD1, HERC2, FADS1, CSDC2, CCDC28B, NME4, AMN1, STK4, MT-ND4L, DDX42, NFIB,
GGNBP2, HOXC9, MTMR14, NDN, ZFP37, LAD1, ALDH1A3, TENT5A, CC2D1B, CNIH3, GNE, ABCA7, SIVA1, RGL1, PREX2, ACTA1, UROD, MRPS15, CD276, MTF1, CHD1, TUT7, MALRD1, NAA16, SELENON,
MTRR, NT5C, DUSP8, PCYOX1, PKP4, USP45, NAA40, TCN2, TMEM44, SQSTM1, TENM4, FSCN1, G3BP2, LIMS1, ACY3, SMG5, DFFA, LIMK2, DDA1, CIAPIN1, HDAC11, PLAC9, DOLPP1, GSE1, DLG1,
LIAS, NDUFB9, PARD6G, SNAP29, SWI5, HUWE1, PDZD8, TIMM17A, SORBS2, HS1BP3, NEXMIF, MED26, PSMD1, FKBP15, LENEP, ALG3, PPP2R5B, ALX1, C2CD2, SNAP91, CSRP1, ARRDC4, RPL28, TSPAN2, DNER,
ENDOD1, ARID4B, KNTC1, FAM131C, ST3GAL2, CYB561D2, MT-ND2, GLCE, SLC6A6, NUAK1, INO80B, ADPRS, RAB43, ACBD4, IFT27, OPN3, MAP2K2, YWHAQ, COQ8A, CD40, NKAPD1, EPHX2, PCED1B, GABRE, GABARAP,
NUCKS1, IFT74, FCN2, MS4A2, FBXO32, PPIC, LEF1, UBE3C, NUDT16, MAP9, SCRN1, AKAP12, FIGNL2, MICAL3, KIF15, MFHAS1, NUP133, CAV2, LUZP1, PIM1, CCNI, MORN2, FEM1C, NUFIP2, S100A1,
FAM149A, BAIAP2, ZNF397, MFAP1, LAMC1, GLO1, TLR2, ZNF513, HSPA5, RPRM, RPL11, AIDA, ISL2, PCDHGB4, ZBTB7A, SPNS1, LMNB2, CDH13, MXD4, PHACTR1, NBDY, MRPL36, NRIP1, FOXD1, PLEKHN1,
TF, JUN, NPNT, MYCBP2, RSU1, ASB2, HLTF, BIRC7, NTMT1, ACTG2, DSP, DPH3P1, KLHL23, CENPU, AP2M1, ANG, ADH5, CHMP7, UBQLN1, ATP5PD, LRRC10, GNG12, TOPBP1, BCORL1, ATP9B,
FBXL8, AMOTL2, COL27A1, TOM1L2, CLIC1, ZDHHC2, DNAJC4, UBE2QL1, RABGEF1, HELQ, RRP1, ANXA5, BEX1, MT-CO2, UCHL5, RAB6C, CES2, ITSN1, EMD, SDCBP2, MEOX1, AIF1, HMOX1, FBXO46, ALDH2,
CTXN1, MUSTN1, FAM168A, P3H3, COPS9, FAU, CD247, AP1G2, PLEKHG2, EIF5AL1, TNFSF13, LRRC58, RHBDL2, STON1-GTF2A1L, DDX21, ARVCF, HINT2, COX6B1, DDIT4L, FBXL18, HHAT, RBFOX1, GP1BB, MEX3D, UBE2M,
ZMYM5, CEBPG, KPNA4, ZNF268, MYO18A, CIMIP2B, FILIP1, HOXC5, EIF5A, AFF1, DSTN, DCAF12, NOP53, ITM2C, FARS2, PRPSAP1, SIGMAR1, PPP3CA, UBXN1, USE1, MRPS21, COL4A2, MAST2, LRATD2, LPL,
GPS2, USP46, ARFGAP3, MRI1, IFNGR1, MXD3, DYRK1B, ZNF362, CCDC50, HILPDA, MRRF, TPR, FBXO34, SYNE1, RNF187, ZNF746, SYNDIG1L, SYTL2, IGBP1C, H2BC8, BICD2, RRAGD, PRR5, CDH4, SNN,
WDCP, FBXO10, GPR137C, PYGO2, TLE6, COL16A1, NEMF, RAD50, CDH19, COMMD3, RASGRP3, PHLDB2, CLTB, COL5A1, FXYD5, ROR1, EFNB2, SERPINB6, PSMA7, INAVA, ZNF24, PIN1, HOXC10, DEXI, RNF7,
MCF2L, HDAC7, RPL26L1, GYPC, PKNOX1, MIF, SLC41A2, SRPX2, YWHAB, CUL1, CCT2, BATF, CTTNBP2NL, TUBB, TRIM33, MAP3K3, HOXA4, LST1, SNW1, TKT, TMCO1, EVI5L, ERCC1, ANO1, H3C15,
VPS8, HIRA, MYL12A, CORO1C, ZNF670, ALDH3B1, ZCCHC9, VGLL4, PRMT5, MCL1, CCL5, FAM53C, ATP5F1D, CTDNEP1, COQ5, OLFM1, SAP18, PHOX2A, HMGA2, H2BC21, CFL1, PGM5, DOCK8, PRKCD, B4GALT3,
MARS1, INTU, EPN2, TMEM254, RNPEP, CKB, VCF1, RPS9, AP1M1, MARK2, PTPN14, MMP2, SMIM1, CCDC191, UCHL1, HAS2, THOC2, SSR1, LAS1L, NCBP3, FBXO6, MEIS3P1, IGBP1, NME2, DPP3,
INPP1, ANAPC10, POLE3, SLC7A10, PPM1L, NDUFA10, CHMP4B, ST6GALNAC6, TNFAIP3, CTBP2, PBX2, SPR, OCIAD1, AP3B1, ATXN7L3B, TMED3, NKAP, SH3KBP1, SLC25A3, ONECUT2, UBB, FEN1, KDM6A, CSNK2A2, ODC1,
PLA2G2D, PRSS50, SNX15, ARHGEF17, CIAO2B, FYN, CLEC2D, COX7A2P2, ZNF212, GLA, MMP14, CALM3, RREB1, LIMCH1, GLUD2, POLR2A, PYCR1, METTL23, JOSD1, FDX2, BOLA1, CCS, TBC1D1, MEGF10, SNX21,
MTMR3, MEX3C, HSPA13, FAM177A1, EDRF1, H2BC7, SRP72, LAMTOR2, TMEM42, PABPC4L, LRPAP1, CCNYL3, ADK, SLC6A8, SLC4A2, GPX8, RNASEH2B, WWOX, FAR2, TOP1, MPHOSPH8, DYNC1H1, DCAF6, MEX3A, GGCT,
DMRTA2, ERLEC1, P3H4, VPS35, STXBP6, HEATR5B, DNAAF2, BHLHE41, DYNLL1, EAPP, LRRFIP1, CXADR, NDUFV2, RAB5IF, MYSM1, PRKAG2, APRT, UBASH3B, NOX4, MBP, TWIST1, RBMS2, GPR45, PPARGC1B, PARVA,
NGFR, SYF2, RBM24, MYL12B, RPL15, ITGA1, PGM3, RO60, VAPB, WAPL, ELF4, KDELR1, ITGA6, GIT1, PSME1, RGS5, ALDH3B2, FAM13B, BMP1, CDC42SE2, SIPA1, ZBTB38, FIBIN, MINDY2, TRIM3,
ASAP1, CYTH3, DBNL, CHCHD2, MSN, CLSPN, UBALD2, CHD2, LAMB1, MBTD1, SAC3D1, RCC2, SAP130, TXNDC11, ZNF668, GLMP, RBM42, GSTO1, ZEB2, CHD1L, GARS1, CLN8, BSCL2, SLC35E3, METTL16,
MS4A6A, PIK3CB, ACOT1, RTL8A, SETD1A, MAP3K10, ANO8, SERP1, CRMP1, CCNG1, SRR, CASK, MYLK, ADAR, TRDN, TP53INP2, PLEKHM3, PEG10, GNB1, UBAC1, RB1CC1, RPL36A, TANC1, PTRH2, MTOR,
PSD, ABCA9, AKAP10, SRPK2, HEMK2, ACTR10, ACADL, ITGA11, ZFYVE1, TMEM252, ANXA1, JAG1, DOK5, MRPS5, ZNF764, ECSCR, MMP17, PRKAR1B, MEAK7, RUNX1T1, SYK, TFCP2, PRKAB2, LRIF1, HS2ST1,
MRTFA, MRPL30, MYO9B, TMEM37, RPL31, MICU1, MORF4L1, NGRN, TSSK4, CLCN5, GLIPR1, CEP164, PPIL4, MIER2, CYFIP2, BRINP1, ZDHHC17, PON2, NT5C3A, DPYSL2, TANC2, ZRSR2, RAP1GAP2, CDC40, RBM4,
RTL8C, CYBA, RNF217, SS18, CHTF8, COL7A1, SERPINB9, WIPI1, KARS1
